Organism: Homo sapiens
Source: Harmonizome dataset Tahoe Therapeutics Tahoe 100M Perturbation Atlas
Set type: drug perturbation
Association: gene-drug perturbation associations by differential expression of gene following drug perturbation
Measurement: gene expression by RNA-seq

Increased expression (100):
DST, NLGN1, RAD51B, NRG3, AKAP12, IMMP2L, MSN, FHIT, FRMD4A, FMN1, HDAC9, GBE1, HSP90AA1, LINGO2, ZBTB20, PTK2, IFI44L, AGAP1, SIPA1L1, MAML3, SFPQ, NOTCH2, EXOC4, IGFBP3, SOX6,
LAMB1, SERPINA3, FNDC3B, CLIP4, AKAP13, PPFIBP1, NFE2L1, HSP90AB1, DCBLD2, PITPNC1, PRELID2, FRMD5, EP300, IFI16, SUMF1, JMJD1C, LRMDA, HDAC4, COMMD10, PLSCR1, VEGFA, MDGA2, DDX5, SAMD9, GATAD2A,
CCNL1, SRPK2, KMT2E, MAGI2, EIF4G3, MAML2, RO60, EHBP1, YEATS2, PARP14, TPM3, EIF4G1, HELZ, CNKSR3, KPNA4, AKAP9, GATAD2B, RNF144A, KDM4C, METTL15, NSUN6, FN1, IFIT3, PARP9, FAM219A,
NAALADL2, TMEM87A, TRA2B, RNF213, CTBP2, ASCC3, NDUFA10, LRBA, ZFYVE16, SCAF8, SP100, CYTH3, RABGAP1L, FAM78B, UBE3A, MELTF, KIAA1217, NR3C1, ANGPTL4, ZNF654, NPAS2, PHLDA1, SYNE2, BPNT2, WWOX

Decreased expression (100):
- VIM (vimentin)
- GAPDH (glyceraldehyde-3-phosphate dehydrogenase)
- CXCL8 (C-X-C motif chemokine ligand 8)
- LSAMP (limbic system associated membrane protein)
- FTL (ferritin light chain)
- HSPA5 (heat shock protein family A (Hsp70) member 5)
- PTMA (prothymosin alpha)
- RPL35A (ribosomal protein L35a)
- MT2A (metallothionein 2A)
- RPLP1 (ribosomal protein lateral stalk subunit P1)
- RPS6 (ribosomal protein S6)
- PMEL (premelanosome protein)
- HSP90B1 (heat shock protein 90 beta family member 1)
- RPS3 (ribosomal protein S3)
- EIF1 (eukaryotic translation initiation factor 1)
- SQSTM1 (sequestosome 1)
- RPS8 (ribosomal protein S8)
- RACK1 (receptor for activated C kinase 1)
- PGK1 (phosphoglycerate kinase 1)
- TMSB10 (thymosin beta 10)
- RPS16 (ribosomal protein S16)
- IER3 (immediate early response 3)
- PPFIA1 (PPFI scaffold protein A1)
- SERPINE2 (serpin family E member 2)
- ACTG1 (actin gamma 1)
- ICAM1 (intercellular adhesion molecule 1)
- RPL31 (ribosomal protein L31)
- RPS23 (ribosomal protein S23)
- VDAC1 (voltage dependent anion channel 1)
- RPL23 (ribosomal protein L23)
- ARL6IP1 (ARL6 interacting reticulophagy regulator 1)
- LOC112694756 (uncharaterized LOC112694756)
- NEDD4L (NEDD4 like E3 ubiquitin protein ligase)
- TPT1 (tumor protein, translationally-controlled 1)
- ST13 (ST13 Hsp70 interacting protein)
- CA8 (carbonic anhydrase 8 (inactive))
- ANKRD1 (ankyrin repeat domain 1)
- NAMPT (nicotinamide phosphoribosyltransferase)
- CANX (calnexin)
- NAP1L1 (nucleosome assembly protein 1 like 1)
- HLA-E (major histocompatibility complex, class I, E)
- RPL11 (ribosomal protein L11)
- RPL38 (ribosomal protein L38)
- GARS1 (glycyl-tRNA synthetase 1)
- PTTG1IP (PTTG1 interacting protein)
- RPL12 (ribosomal protein L12)
- GOLGA4 (golgin A4)
- RPLP2 (ribosomal protein lateral stalk subunit P2)
- RPS13 (ribosomal protein S13)
- RPL19 (ribosomal protein L19)
- NPM1 (nucleophosmin 1)
- RPS12 (ribosomal protein S12)
- RPL37A (ribosomal protein L37a)
- RPL34 (ribosomal protein L34)
- APOD (apolipoprotein D)
- EXT1 (exostosin glycosyltransferase 1)
- RPS29 (ribosomal protein S29)
- SLC38A1 (solute carrier family 38 member 1)
- RPS20 (ribosomal protein S20)
- TPM4 (tropomyosin 4)
- RPL39 (ribosomal protein L39)
- RPS27A (ribosomal protein S27a)
- RPL13A (ribosomal protein L13a)
- MORF4L2 (mortality factor 4 like 2)
- SREBF2 (sterol regulatory element binding transcription factor 2)
- RPL32 (ribosomal protein L32)
- GNAS (GNAS complex locus)
- TKT (transketolase)
- RPL36A (ribosomal protein L36a)
- RPL8 (ribosomal protein L8)
- PABPC1 (poly(A) binding protein cytoplasmic 1)
- B2M (beta-2-microglobulin)
- SPDYA (speedy/RINGO cell cycle regulator family member A)
- KAZN (kazrin, periplakin interacting protein)
- TTC3 (tetratricopeptide repeat domain 3)
- RPS25 (ribosomal protein S25)
- RPS5 (ribosomal protein S5)
- ERO1A (endoplasmic reticulum oxidoreductase 1 alpha)
- RPL37 (ribosomal protein L37)
- MAP1LC3B (microtubule associated protein 1 light chain 3 beta)
- WDR45B (WD repeat domain 45B)
- CSDE1 (cold shock domain containing E1)
- SLC25A36 (solute carrier family 25 member 36)
- RPS11 (ribosomal protein S11)
- RPLP0 (ribosomal protein lateral stalk subunit P0)
- RPL5 (ribosomal protein L5)
- S100A9 (S100 calcium binding protein A9)
- HNRNPH1 (heterogeneous nuclear ribonucleoprotein H1)
- YWHAB (tyrosine 3-monooxygenase/tryptophan 5-monooxygenase activation protein beta)
- RPS24 (ribosomal protein S24)
- CD44 (CD44 molecule (IN blood group))
- COX4I1 (cytochrome c oxidase subunit 4I1)
- TOMM20 (translocase of outer mitochondrial membrane 20)
- TAF1D (TATA-box binding protein associated factor, RNA polymerase I subunit D)
- RPL9 (ribosomal protein L9)
- ANXA5 (annexin A5)
- ARFGEF2 (ARF guanine nucleotide exchange factor 2)
- RPL36 (ribosomal protein L36)
- BHLHE40 (basic helix-loop-helix family member e40)
- TFRC (transferrin receptor)

Gene list: Lipoic acid_SK-MEL-2
Lipoic acid perturbation in SK-MEL-2 cell line (Tahoe Therapeutics)
